# PCNP

Organism: Homo sapiens
Source: Harmonizome dataset CM4AI KOLF21J CRISPRi Gene Perturbation Atlas
Set type: gene perturbation
Association: gene-gene perturbation associations by differential expression of gene A following perturbation of gene B
Measurement: gene expression by RNA-seq

PEST proteolytic signal containing nuclear protein.  (NCBI Entrez Gene Database, 57092)

Increased expression (334):
ITGB1BP2, PLSCR2, DDX47, UPK3B, SCT, SLC6A11, SPAG4, FAM107A, DRD4, SSC5D, SPEF1, LRRC3, FNDC8, GUCA1B, PTGES, RSPH1, GPR78, IFI27, HSBP1L1, NAGS, TMEM191C, CCDC63, MRPL53, ARGFX, SFN,
BTK, OTOA, MARCHF9, SMIM31, TEPSIN, PLAU, FLRT3, CFAP91, SERPINB8, TMEM151A, HGD, UPK3A, NOXO1, TUT1, HES4, SLC4A9, C19orf85, PRRT1B, SH2D6, ADAMTS15, LOC124902436, CLDN9, NAPSA, FAM167A, NPPC,
KNG1, GNLY, CELF6, NPIPA7, IL22RA1, TMEM176A, GREP1, SYBU, ZFP57, RPS21-DT, FAM131B, KIF1C-AS1, RPL3L, RPS6KA4, CPB2, C16orf86, ANKK1, KIF25, SPDYE11, NUDT18, STOML1, MMP20, CIROZ, DIO2, KLHDC8B,
GNAT3, PTGER4, ARHGAP30, LIN37, CPNE8-AS1, FBXO4, CRYL1, HYKK, TRAT1, FGFR3, STRIT1, ADAMTSL5, LITAFD, DNAAF19, F7, ADH6, COL7A1, CFAP65, PLCZ1, CBLIF, OR1C1, PIRT, TMEM40, PCP4L1, REP15,
VSIG1, CABCOCO1, HTR3E, LAMA4, UBE2QL1, RHCG, SIM1, ADGRG7, DEFB108B, ZNF74, UCMA, DNAI7, YPEL4, LOC124900192, LAT, LTB4R2, C2orf72, CAPN6, ALX1, SPACA9, SLC22A8, CFAP157, CNGA4, SVEP1, POMC,
SLX4, E2F2, DNAI2, IQCN, CIBAR2, OR2A25, FPR3, NUDT4B, SLC22A14, TACSTD2, PTPRQ, PCDHB15, MARCHF11, CFAP52, MMD2, NPIPB6, GPR82, PABPC1L2B, CACNG4, CCR9, NPFF, FAM186A, TBX6, SLC9A2, OR2A12,
ZNF582, BMP2, B9D2, NTSR1, SLFN12L, THEMIS2, TMEM154, PRSS51, TPPP3, GP1BA, TF, NPPA, FNDC5, ACSBG2, MAPK15, C6orf163, CBFA2T3, POTEJ, ACTR3C, ADIRF, PENK, CRHBP, VWF, ALOX15B, ALOX5AP,
GDPD4, PLCL1, ZNF132, EVPLL, OSCAR, PCDHGA7, LCN2, FAM209B, TIGD6, APBB3, PSKH2, CBX4, CDH12, LAYN, TSLP, MUC19, CCDC177, CFAP61, VSTM1, FBXO47, DYDC1, DCDC2B, MAMDC4, ETNPPL, THBD,
CNGB3, TREH, CD8B, ITIH4, ALOX12B, ELMOD1, TTC29, LDHC, ICAM5, SERPINB3, LOXL4, EXD1, KIF19, WAS, ZPLD1, PCDHGA12, ITIH6, NMUR1, CFAP57, SLC10A3, PCSK1, RAMP3, SPIN2A, CCNA1, TBKBP1,
IL17D, ADRA2A, ZNF404, TNS2, DENND6B, CISH, MEIS2, KCNH4, ANKRD7, SULT6B1, DND1, RGS4, ANGPTL5, KCNK17, TYR, GOLGA8N, CD247, TMEM215, SHISA3, SPPL2A, RAB27A, LMBRD1, TTC21A, RNF31, PAOX,
TTC39A, DIXDC1, CXCL17, H2BC10, SH2D4B, DYNC1LI1, LSM7, TENT5C, RPL26L1, NIBAN1, KLF13, STAT1, HUS1, STOML2, PLEKHB2, TRPT1, NHSL3, DCAF8, ANKRD36C, CACNA2D4, FLYWCH1, FBLIM1, SDC4, AGO3, MAGEL2,
RPL29, MBD5, CHML, MYO19, SKIL, COPB1, CCDC97, MAPK6, SNX30, PXMP4, ZNF584, MINK1, PLAGL2, NSD3, TMED1, SCRN2, IGSF11, CNOT12, CHORDC1, TIMCC, CEPT1, STON2, NPTN, ATPAF2, ACO1,
BACH1, DPP4, KIF18A, ETNK2, NDUFA10, CNBP, MTG2, TMEM165, KIF26A, KIFBP, PEG10, KIF13A, NKAPD1, RRP12, TGFA, MRPS18A, SBSPON, CD200R1L, ZSCAN10, SPMIP5, HTATSF1, EPAS1, ZNF862, MADD, ENPP2,
C17orf78, PANX2, ZNF37A, PRTG, CSPG5, UBXN6, SPINT2, RAB24, FOS

Decreased expression (143):
- WDR55 (WD repeat domain 55)
- TINF2 (TERF1 interacting nuclear factor 2)
- ITPRIPL1 (ITPRIP like 1)
- SENP7 (SUMO specific peptidase 7)
- LGI2 (leucine rich repeat LGI family member 2)
- GRID1 (glutamate ionotropic receptor delta type subunit 1)
- FAAH (fatty acid amide hydrolase)
- CORO1A (coronin 1A)
- DNAH5 (dynein axonemal heavy chain 5)
- COL4A4 (collagen type IV alpha 4 chain)
- FUCA1 (alpha-L-fucosidase 1)
- OR2A42 (olfactory receptor family 2 subfamily A member 42)
- SPSB1 (splA/ryanodine receptor domain and SOCS box containing 1)
- SLC5A5 (solute carrier family 5 member 5)
- C17orf100 (chromosome 17 open reading frame 100)
- VWC2 (von Willebrand factor C domain containing 2)
- PNMA6A (PNMA family member 6A)
- SCGB2B2 (secretoglobin family 2B member 2)
- POPDC3 (popeye domain cAMP effector 3)
- TRIM47 (tripartite motif containing 47)
- PARP11 (poly(ADP-ribose) polymerase family member 11)
- PLXNA2 (plexin A2)
- ARSG (arylsulfatase G)
- NPY (neuropeptide Y)
- R3HDM2 (R3H domain containing 2)
- GNG12 (G protein subunit gamma 12)
- ICAM1 (intercellular adhesion molecule 1)
- IER5 (immediate early response 5)
- CMTM1 (CKLF like MARVEL transmembrane domain containing 1)
- SNCG (synuclein gamma)
- CCDC22 (CCC complex scaffolding subunit CCDC22)
- SFR1 (SWI5 dependent homologous recombination repair protein 1)
- SEC14L4 (SEC14 like lipid binding 4)
- CFAP90 (cilia and flagella associated protein 90)
- SCUBE3 (signal peptide, CUB domain and EGF like domain containing 3)
- AGER (advanced glycosylation end-product specific receptor)
- FUT2 (fucosyltransferase 2 (H blood group))
- HASPIN (histone H3 associated protein kinase)
- HLA-F (major histocompatibility complex, class I, F)
- SERPINB4 (serpin family B member 4)
- HLA-DQB1 (major histocompatibility complex, class II, DQ beta 1)
- ZNF546 (zinc finger protein 546)
- ICAM3 (intercellular adhesion molecule 3)
- CBLN1 (cerebellin 1 precursor)
- ARHGEF38 (Rho guanine nucleotide exchange factor 38)
- CBX8 (chromobox 8)
- ARHGAP9 (Rho GTPase activating protein 9)
- YTHDF1 (YTH N6-methyladenosine RNA binding protein F1)
- LRWD1 (leucine rich repeats and WD repeat domain containing 1)
- EPB41L4B (erythrocyte membrane protein band 4.1 like 4B)
- KICS2 (KICSTOR subunit 2)
- NCDN (neurochondrin)
- SAMSN1 (SAM domain, SH3 domain and nuclear localization signals 1)
- PGAP2 (post-GPI attachment to proteins 2)
- MED18 (mediator complex subunit 18)
- SLC29A4 (solute carrier family 29 member 4)
- POLR3A (RNA polymerase III subunit A)
- CHD3 (chromodomain helicase DNA binding protein 3)
- ERO1B (endoplasmic reticulum oxidoreductase 1 beta)
- GAS2 (growth arrest specific 2)
- PCDHB2 (protocadherin beta 2)
- CDC14B (cell division cycle 14B)
- GGA2 (golgi associated, gamma adaptin ear containing, ARF binding protein 2)
- SLC30A9 (solute carrier family 30 member 9)
- DLST (dihydrolipoamide S-succinyltransferase)
- DOCK11 (dedicator of cytokinesis 11)
- CACNA2D2 (calcium voltage-gated channel auxiliary subunit alpha2delta 2)
- TEFM (transcription elongation factor, mitochondrial)
- MRS2 (magnesium transporter MRS2)
- SNN (stannin)
- FBXL12 (F-box and leucine rich repeat protein 12)
- FAM184A (family with sequence similarity 184 member A)
- GANAB (glucosidase II alpha subunit)
- TRIM45 (tripartite motif containing 45)
- SNORC (secondary ossification center associated regulator of chondrocyte maturation)
- NUP62CL (nucleoporin 62 C-terminal like)
- ZKSCAN7 (zinc finger with KRAB and SCAN domains 7)
- C16orf96 (chromosome 16 open reading frame 96)
- CFAP161 (cilia and flagella associated protein 161)
- RRAGC (Ras related GTP binding C)
- PLD1 (phospholipase D1)
- ZNF501 (zinc finger protein 501)
- SEZ6 (seizure related 6 homolog)
- C8orf76 (chromosome 8 open reading frame 76)
- CBX7 (chromobox 7)
- C1orf210 (chromosome 1 open reading frame 210)
- FHIP1B (FHF complex subunit HOOK interacting protein 1B)
- SLC25A36 (solute carrier family 25 member 36)
- CCNB1IP1 (cyclin B1 interacting protein 1)
- ZNF557 (zinc finger protein 557)
- NRG1 (neuregulin 1)
- CCDC200 (coiled-coil domain containing 200)
- KHDRBS2 (KH RNA binding domain containing, signal transduction associated 2)
- ZSCAN23 (zinc finger and SCAN domain containing 23)
- IGSF21 (immunoglobin superfamily member 21)
- PHC2 (polyhomeotic homolog 2)
- BORCS7 (BLOC-1 related complex subunit 7)
- TMTC3 (transmembrane O-mannosyltransferase targeting cadherins 3)
- DDX54 (DEAD-box helicase 54)
- INTS6 (integrator complex subunit 6)
- IRF1 (interferon regulatory factor 1)
- GLIS3 (GLIS family zinc finger 3)
- PCNP (PEST proteolytic signal containing nuclear protein)
- WDR25 (WD repeat domain 25)
- ANKRD13A (ankyrin repeat domain 13A)
- ACTB (actin beta)
- RBBP5 (RB binding protein 5, histone lysine methyltransferase complex subunit)
- EMC9 (ER membrane protein complex subunit 9)
- TMA16 (translation machinery associated 16 homolog)
- ZBTB25 (zinc finger and BTB domain containing 25)
- RASSF2 (Ras association domain family member 2)
- STX5 (syntaxin 5)
- STC2 (stanniocalcin 2)
- VAV2 (vav guanine nucleotide exchange factor 2)
- GMIP (GEM interacting protein)
- IL6ST (interleukin 6 cytokine family signal transducer)
- PDAP1 (PDGFA associated protein 1)
- STUB1 (STIP1 homology and U-box containing protein 1)
- CDC42EP2 (CDC42 effector protein 2)
- TMEM129 (transmembrane protein 129, E3 ubiquitin ligase)
- ABHD18 (abhydrolase domain containing 18)
- KREMEN1 (kringle containing transmembrane protein 1)
- ARMC1 (armadillo repeat containing 1)
- BFAR (bifunctional apoptosis regulator)
- DOK6 (docking protein 6)
- MED21 (mediator complex subunit 21)
- FZD5 (frizzled class receptor 5)
- RBSN (rabenosyn, RAB effector)
- SLC7A7 (solute carrier family 7 member 7)
- SREBF2 (sterol regulatory element binding transcription factor 2)
- COL10A1 (collagen type X alpha 1 chain)
- MIB2 (MIB E3 ubiquitin protein ligase 2)
- ZSCAN25 (zinc finger and SCAN domain containing 25)
- RWDD4 (RWD domain containing 4)
- CEP131 (centrosomal protein 131)
- ASTE1 (asteroid structure-specific endonuclease 1)
- PROSER3 (proline and serine rich 3)
- ITPRIP (inositol 1,4,5-trisphosphate receptor interacting protein)
- CACNB4 (calcium voltage-gated channel auxiliary subunit beta 4)
- KLHDC7A (kelch domain containing 7A)
- FBXL13 (F-box and leucine rich repeat protein 13)
- SHQ1 (SHQ1, H/ACA ribonucleoprotein assembly factor)
- SERTAD2 (SERTA domain containing 2)
